# Genes Down-Regulated Upon ZFP mHtt Repressor Treatment In R6/2 Astrocytes PMID31619545

Organism: Mus musculus
Source: Enrichr library HDSigDB Mouse 2021
Set type: gene signatures collected for Huntington's disease research
Resource: https://www.hdinhd.org/

Genes (133):
- Fkbp2 (FK506 binding protein 2)
- Bag3 (BCL2-associated athanogene 3)
- Slc41a1 (solute carrier family 41, member 1)
- Sh3pxd2b (SH3 and PX domains 2B)
- Ptp4a2 (protein tyrosine phosphatase 4a2)
- Zbed3 (zinc finger, BED type containing 3)
- Fam98a (family with sequence similarity 98, member A)
- Tfcp2l1 (transcription factor CP2-like 1)
- Bcl6 (B cell leukemia/lymphoma 6)
- Jun (Jun proto-oncogene, AP-1 transcription factor subunit)
- Id1 (inhibitor of DNA binding 1, HLH protein)
- Ccng1 (cyclin G1)
- Notch1 (notch 1)
- Caskin1 (CASK interacting protein 1)
- Gfra1 (glial cell line derived neurotrophic factor family receptor alpha 1)
- Ppp2r5a (protein phosphatase 2, regulatory subunit B', alpha)
- Ctsd (cathepsin D)
- Nfix (nuclear factor I/X)
- Glul (glutamate-ammonia ligase)
- Slc27a1 (solute carrier family 27 (fatty acid transporter), member 1)
- Rpl17 (ribosomal protein L17)
- Chsy1 (chondroitin sulfate synthase 1)
- Fbxo2 (F-box protein 2)
- Lfng (LFNG O-fucosylpeptide 3-beta-N-acetylglucosaminyltransferase)
- Rnf182 (ring finger protein 182)
- Mrps6 (mitochondrial ribosomal protein S6)
- Polr2e (polymerase (RNA) II (DNA directed) polypeptide E)
- Scrg1 (scrapie responsive gene 1)
- Acsf2 (acyl-CoA synthetase family member 2)
- Axl (AXL receptor tyrosine kinase)
- Sik3 (SIK family kinase 3)
- Tpp1 (tripeptidyl peptidase I)
- Cd63 (CD63 antigen)
- Safb (scaffold attachment factor B)
- Msi1 (musashi RNA-binding protein 1)
- Pnkd (paroxysmal nonkinesiogenic dyskinesia)
- Emc8 (ER membrane protein complex subunit 8)
- Rpl3 (ribosomal protein L3)
- Mrpl27 (mitochondrial ribosomal protein L27)
- Ube2d1 (ubiquitin-conjugating enzyme E2D 1)
- Tnfrsf19 (tumor necrosis factor receptor superfamily, member 19)
- Zhx2 (zinc fingers and homeoboxes 2)
- Tiparp (TCDD-inducible poly(ADP-ribose) polymerase)
- Zfp36l1 (zinc finger protein 36, C3H type-like 1)
- Slco1c1 (solute carrier organic anion transporter family, member 1c1)
- Tbcel (tubulin folding cofactor E-like)
- Sema4b (sema domain, immunoglobulin domain (Ig), transmembrane domain (TM) and short cytoplasmic domain, (semaphorin) 4B)
- Mfap3l (microfibrillar-associated protein 3-like)
- Sox9 (SRY (sex determining region Y)-box 9)
- Lamtor2 (late endosomal/lysosomal adaptor, MAPK and MTOR activator 2)
- Lrig1 (leucine-rich repeats and immunoglobulin-like domains 1)
- Rpl32 (ribosomal protein L32)
- Klhdc7a (kelch domain containing 7A)
- Ppp1r3c (protein phosphatase 1, regulatory subunit 3C)
- Ckb (creatine kinase, brain)
- Chrdl1 (chordin-like 1)
- Ptpn12 (protein tyrosine phosphatase, non-receptor type 12)
- Pmm1 (phosphomannomutase 1)
- Wipi1 (WD repeat domain, phosphoinositide interacting 1)
- Nudt3 (nudix hydrolase 3)
- Kctd5 (potassium channel tetramerisation domain containing 5)
- Tmem100 (transmembrane protein 100)
- Gdf10 (growth differentiation factor 10)
- Wfs1 (wolframin ER transmembrane glycoprotein)
- Tmem176a (transmembrane protein 176A)
- Epas1 (endothelial PAS domain protein 1)
- Cd38 (CD38 antigen)
- Daam2 (dishevelled associated activator of morphogenesis 2)
- Hddc3 (HD domain containing 3)
- Rida (reactive intermediate imine deaminase A homolog)
- Fibp (fibroblast growth factor (acidic) intracellular binding protein)
- Rps24 (ribosomal protein S24)
- Nacc2 (nucleus accumbens associated 2, BEN and BTB (POZ) domain containing)
- Stoml2 (stomatin (Epb7.2)-like 2)
- Aldh2 (aldehyde dehydrogenase 2, mitochondrial)
- Ccnd2 (cyclin D2)
- Ift27 (intraflagellar transport 27)
- Slc38a3 (solute carrier family 38, member 3)
- Fth1 (ferritin heavy polypeptide 1)
- Rap2a (RAS related protein 2a)
- Bccip (BRCA2 and CDKN1A interacting protein)
- Hes5 (hes family bHLH transcription factor 5)
- Prr5 (proline rich 5 (renal))
- Dhrs3 (dehydrogenase/reductase 3)
- Chst2 (carbohydrate sulfotransferase 2)
- Id3 (inhibitor of DNA binding 3)
- Trib2 (tribbles pseudokinase 2)
- Hspb8 (heat shock protein family B (small) member 8)
- Tmem176b (transmembrane protein 176B)
- Garem2 (GRB2 associated regulator of MAPK1 subtype 2)
- Slc6a9 (solute carrier family 6 (neurotransmitter transporter, glycine), member 9)
- Ccn1 (cellular communication network factor 1)
- Ppm1d (protein phosphatase 1D magnesium-dependent, delta isoform)
- Mdm2 (MDM2 proto-oncogene)
- Rhoq (ras homolog family member Q)
- Dusp19 (dual specificity phosphatase 19)
- Fam222b (family with sequence similarity 222, member B)
- Rnd3 (Rho family GTPase 3)
- Dcxr (dicarbonyl L-xylulose reductase)
- Oaf (out at first homolog)
- Ak3 (adenylate kinase 3)
- Cox4i2 (cytochrome c oxidase subunit 4I2)
- Fchsd2 (FCH and double SH3 domains 2)
- Tob1 (transducer of ErbB-2.1)
- Gpam (glycerol-3-phosphate acyltransferase, mitochondrial)
- Ankrd29 (ankyrin repeat domain 29)
- Ndst1 (N-deacetylase/N-sulfotransferase (heparan glucosaminyl) 1)
- Phlpp1 (PH domain and leucine rich repeat protein phosphatase 1)
- Cpne2 (copine II)
- Plekhm1 (pleckstrin homology and RUN domain containing M1)
- Capn2 (calpain 2)
- Smad4 (SMAD family member 4)
- Clu (clusterin)
- Timp4 (tissue inhibitor of metalloproteinase 4)
- Cpe (carboxypeptidase E)
- Ednra (endothelin receptor type A)
- Gas6 (growth arrest specific 6)
- Efhd2 (EF hand domain containing 2)
- Tnfrsf1a (tumor necrosis factor receptor superfamily, member 1a)
- Fam20a (FAM20A, golgi associated secretory pathway pseudokinase)
- Chmp1b (charged multivesicular body protein 1B)
- Caskin2 (CASK-interacting protein 2)
- Rps19 (ribosomal protein S19)
- Pamr1 (peptidase domain containing associated with muscle regeneration 1)
- Lxn (latexin)
- Lrrc58 (leucine rich repeat containing 58)
- Shisa4 (shisa family member 4)
- Ephx1 (epoxide hydrolase 1, microsomal)
- Rgma (repulsive guidance molecule family member A)
- Pmp22 (peripheral myelin protein 22)
- Irak2 (interleukin-1 receptor-associated kinase 2)
- Fgfr1 (fibroblast growth factor receptor 1)
- Slc16a2 (solute carrier family 16 (monocarboxylic acid transporters), member 2)

Study: PMID:31619545
